Organism: Homo sapiens
Source: Harmonizome dataset LINCS L1000 CMAP Signatures of Differentially Expressed Genes for Small Molecules
Set type: small molecule perturbation
Association: gene-small molecule associations by differential expression of gene following small molecule perturbation
Measurement: gene expression by L1000 assay

Increased expression (136):
- 1060P11.3
- ADD3 (adducin 3)
- AGA (aspartylglucosaminidase)
- AHNAK2 (AHNAK nucleoprotein 2)
- AHR (aryl hydrocarbon receptor)
- AKR1B10 (aldo-keto reductase family 1 member B10)
- ALDOA (aldolase, fructose-bisphosphate A)
- APOD (apolipoprotein D)
- ASS1 (argininosuccinate synthase 1)
- BEX1 (brain expressed X-linked 1)
- BEX4 (brain expressed X-linked 4)
- BMERB1 (bMERB domain containing 1)
- BTG1 (BTG anti-proliferation factor 1)
- BZW2 (basic leucine zipper and W2 domains 2)
- C1RL (complement C1r subcomponent like)
- C3 (complement C3)
- CAMK2N1 (calcium/calmodulin dependent protein kinase II inhibitor 1)
- CCL20 (C-C motif chemokine ligand 20)
- CD55 (CD55 molecule (Cromer blood group))
- CDKN1A (cyclin dependent kinase inhibitor 1A)
- CEMIP (cell migration inducing hyaluronidase 1)
- CEMIP2 (cell migration inducing hyaluronidase 2)
- CFB (complement factor B)
- CHMP1B (charged multivesicular body protein 1B)
- COL1A1 (collagen type I alpha 1 chain)
- COL4A5 (collagen type IV alpha 5 chain)
- CTSE (cathepsin E)
- DEPTOR (DEP domain containing MTOR interacting protein)
- DHCR24 (24-dehydrocholesterol reductase)
- DNAJB2 (DnaJ heat shock protein family (Hsp40) member B2)
- DUOX2 (dual oxidase 2)
- DUSP10 (dual specificity phosphatase 10)
- DUSP6 (dual specificity phosphatase 6)
- DYNLT3 (dynein light chain Tctex-type 3)
- EPB41L3 (erythrocyte membrane protein band 4.1 like 3)
- ERBB3 (erb-b2 receptor tyrosine kinase 3)
- ETS2 (ETS proto-oncogene 2, transcription factor)
- F13A1 (coagulation factor XIII A chain)
- F5 (coagulation factor V)
- FADS1 (fatty acid desaturase 1)
- FGG (fibrinogen gamma chain)
- FN1 (fibronectin 1)
- FXYD3 (FXYD domain containing ion transport regulator 3)
- FZD7 (frizzled class receptor 7)
- GAGE3
- GBP2 (guanylate binding protein 2)
- GDF15 (growth differentiation factor 15)
- GOLGA8B (golgin A8 family member B)
- GPATCH8 (G-patch domain containing 8)
- GPRC5A (G protein-coupled receptor class C group 5 member A)
- GPX2 (glutathione peroxidase 2)
- GREM1 (gremlin 1, DAN family BMP antagonist)
- GSTA4 (glutathione S-transferase alpha 4)
- H2AC6 (H2A clustered histone 6)
- H2BC12 (H2B clustered histone 12)
- H2BC12L (H2B clustered histone 12 like)
- H2BC5 (H2B clustered histone 5)
- HLA-E (major histocompatibility complex, class I, E)
- HMGCS1 (3-hydroxy-3-methylglutaryl-CoA synthase 1)
- HP (haptoglobin)
- HTATIP2 (HIV-1 Tat interactive protein 2)
- IDH1 (isocitrate dehydrogenase (NADP(+)) 1)
- IFITM1 (interferon induced transmembrane protein 1)
- IGFBP3 (insulin like growth factor binding protein 3)
- IGHD (immunoglobulin heavy constant delta)
- IRS2 (insulin receptor substrate 2)
- ISG20 (interferon stimulated exonuclease gene 20)
- ITGA5 (integrin subunit alpha 5)
- KYNU (kynureninase)
- LDLR (low density lipoprotein receptor)
- LEF1 (lymphoid enhancer binding factor 1)
- LGALS3BP (galectin 3 binding protein)
- LGALS4 (galectin 4)
- LXN (latexin)
- MAGEA1 (MAGE family member A1)
- MAGEA12 (MAGE family member A12)
- MAGEA3 (MAGE family member A3)
- MAGEA6 (MAGE family member A6)
- MAGED1 (MAGE family member D1)
- MAN1C1 (mannosidase alpha class 1C member 1)
- MAPT (microtubule associated protein tau)
- MDM2 (MDM2 proto-oncogene)
- MLPH (melanophilin)
- MSMO1 (methylsterol monooxygenase 1)
- MUC5B (mucin 5B, oligomeric mucus/gel-forming)
- MVP (major vault protein)
- MXRA5 (matrix remodeling associated 5)
- NEAT1 (nuclear paraspeckle assembly transcript 1)
- NPAS2 (neuronal PAS domain protein 2)
- NPDC1 (neural proliferation, differentiation and control 1)
- NPEPL1 (aminopeptidase like 1)
- NRIP1 (nuclear receptor interacting protein 1)
- NUPR1 (nuclear protein 1, transcriptional regulator)
- ORAI3 (ORAI calcium release-activated calcium modulator 3)
- PHLDA2 (pleckstrin homology like domain family A member 2)
- QPCT (glutaminyl-peptide cyclotransferase)
- RASGRP1 (RAS guanyl releasing protein 1)
- RNF128 (ring finger protein 128)
- RNMT (RNA guanine-7 methyltransferase)
- ROBO1 (roundabout guidance receptor 1)
- RUNX1 (RUNX family transcription factor 1)
- SERPINA3 (serpin family A member 3)
- SERPINB1 (serpin family B member 1)
- SERPINB9 (serpin family B member 9)
- SESN1 (sestrin 1)
- SLC16A6 (solute carrier family 16 member 6)
- SLC67A1 (solute carrier family 67 member 1)
- SORD (sorbitol dehydrogenase)
- SPATA20 (spermatogenesis associated 20)
- SPINK1 (serine peptidase inhibitor Kazal type 1)
- SQLE (squalene epoxidase)
- SQSTM1 (sequestosome 1)
- SSX1 (SSX family member 1)
- ST3GAL5 (ST3 beta-galactoside alpha-2,3-sialyltransferase 5)
- STC1 (stanniocalcin 1)
- STK38L (serine/threonine kinase 38 like)
- STN1 (STN1 subunit of CST complex)
- SULF1 (sulfatase 1)
- SULT1A1 (sulfotransferase family 1A member 1)
- SULT1C2 (sulfotransferase family 1C member 2)
- SVIL (supervillin)
- SYNM (synemin)
- TBX3 (T-box transcription factor 3)
- TCEAL4 (transcription elongation factor A like 4)
- TIPARP (TCDD inducible poly(ADP-ribose) polymerase)
- TMT1A (thiol methyltransferase 1A)
- TNFAIP3 (TNF alpha induced protein 3)
- TPD52 (tumor protein D52)
- TST (thiosulfate sulfurtransferase)
- VCAN (versican)
- VEGFC (vascular endothelial growth factor C)
- WIPI1 (WD repeat domain, phosphoinositide interacting 1)
- XIST (X inactive specific transcript)
- YBX3 (Y-box binding protein 3)
- YPEL5 (yippee like 5)
- ZDHHC11 (zDHHC palmitoyltransferase 11)

Decreased expression (135):
- AGPAT5 (1-acylglycerol-3-phosphate O-acyltransferase 5)
- ANXA3 (annexin A3)
- ARHGEF10 (Rho guanine nucleotide exchange factor 10)
- ASF1B (anti-silencing function 1B histone chaperone)
- ASPM (assembly factor for spindle microtubules)
- AURKA (aurora kinase A)
- AUTS2 (activator of transcription and developmental regulator AUTS2)
- AZGP1 (alpha-2-glycoprotein 1, zinc-binding)
- BCHE (butyrylcholinesterase)
- BIRC5 (baculoviral IAP repeat containing 5)
- BUB1 (BUB1 mitotic checkpoint serine/threonine kinase)
- CCNA2 (cyclin A2)
- CCNB2 (cyclin B2)
- CCNF (cyclin F)
- CDC20 (cell division cycle 20)
- CDC25A (cell division cycle 25A)
- CDC6 (cell division cycle 6)
- CDCA8 (cell division cycle associated 8)
- CDK1 (cyclin dependent kinase 1)
- CDKN3 (cyclin dependent kinase inhibitor 3)
- CENPA (centromere protein A)
- CENPF (centromere protein F)
- CEP55 (centrosomal protein 55)
- CHEK1 (checkpoint kinase 1)
- CIT (citron rho-interacting serine/threonine kinase)
- CKS1B (CDC28 protein kinase regulatory subunit 1B)
- CKS2 (CDC28 protein kinase regulatory subunit 2)
- CSE1L (chromosome segregation 1 like)
- DEPDC1 (DEP domain containing 1)
- DLGAP5 (DLG associated protein 5)
- DNAJC9 (DnaJ heat shock protein family (Hsp40) member C9)
- DONSON (DNA replication fork stabilization factor DONSON)
- DTL (denticleless E3 ubiquitin protein ligase adapter)
- DYNLT1 (dynein light chain Tctex-type 1)
- ECT2 (epithelial cell transforming 2)
- EIF5 (eukaryotic translation initiation factor 5)
- ELAVL1 (ELAV like RNA binding protein 1)
- EPHA3 (EPH receptor A3)
- ESPL1 (extra spindle pole bodies like 1, separase)
- EZH2 (enhancer of zeste 2 polycomb repressive complex 2 subunit)
- EZR (ezrin)
- FAM171A1 (family with sequence similarity 171 member A1)
- FANCG (FA complementation group G)
- FEN1 (flap structure-specific endonuclease 1)
- FOLR1 (folate receptor alpha)
- FOXM1 (forkhead box M1)
- G0S2 (G0/G1 switch 2)
- GGH (gamma-glutamyl hydrolase)
- GINS1 (GINS complex subunit 1)
- GINS2 (GINS complex subunit 2)
- GMPR (guanosine monophosphate reductase)
- GTSE1 (G2 and S-phase expressed 1)
- H2BC8 (H2B clustered histone 8)
- H4C3 (H4 clustered histone 3)
- HERC5 (HECT and RLD domain containing E3 ubiquitin protein ligase 5)
- HJURP (Holliday junction recognition protein)
- HMGB1 (high mobility group box 1)
- HMGB2 (high mobility group box 2)
- HMMR (hyaluronan mediated motility receptor)
- HOXC10 (homeobox C10)
- HOXC6 (homeobox C6)
- HSP90AA1 (heat shock protein 90 alpha family class A member 1)
- HSPA14 (heat shock protein family A (Hsp70) member 14)
- HSPD1 (heat shock protein family D (Hsp60) member 1)
- HSPH1 (heat shock protein family H (Hsp110) member 1)
- IFI27 (interferon alpha inducible protein 27)
- KIF14 (kinesin family member 14)
- KIF15 (kinesin family member 15)
- KIF18B (kinesin family member 18B)
- KIF20A (kinesin family member 20A)
- KPNA2 (karyopherin subunit alpha 2)
- KRT5 (keratin 5)
- LHX2 (LIM homeobox 2)
- LMNB2 (lamin B2)
- MAD2L1 (mitotic arrest deficient 2 like 1)
- MCM10 (minichromosome maintenance 10 replication initiation factor)
- MCM4 (minichromosome maintenance complex component 4)
- MCM5 (minichromosome maintenance complex component 5)
- MELK (maternal embryonic leucine zipper kinase)
- MKI67 (marker of proliferation Ki-67)
- MSH6 (mutS homolog 6)
- MYBL2 (MYB proto-oncogene like 2)
- NCAPG (non-SMC condensin I complex subunit G)
- NCAPG2 (non-SMC condensin II complex subunit G2)
- NDC1 (NDC1 transmembrane nucleoporin)
- NDC80 (NDC80 kinetochore complex component)
- NEK2 (NIMA related kinase 2)
- NR1H2 (nuclear receptor subfamily 1 group H member 2)
- NSD2 (nuclear receptor binding SET domain protein 2)
- ODC1 (ornithine decarboxylase 1)
- PARP2 (poly(ADP-ribose) polymerase 2)
- PAX5 (paired box 5)
- PBK (PDZ binding kinase)
- PCLAF (PCNA clamp associated factor)
- PIMREG (PICALM interacting mitotic regulator)
- PLK1 (polo like kinase 1)
- POLD1 (DNA polymerase delta 1, catalytic subunit)
- POLE2 (DNA polymerase epsilon 2, accessory subunit)
- PRC1 (protein regulator of cytokinesis 1)
- PTGDS (prostaglandin D2 synthase)
- QKI (QKI, KH domain containing RNA binding)
- RACGAP1 (Rac GTPase activating protein 1)
- RAD21 (RAD21 cohesin complex component)
- RFC4 (replication factor C subunit 4)
- RPS6KA1 (ribosomal protein S6 kinase A1)
- RRM2 (ribonucleotide reductase regulatory subunit M2)
- SEPHS1 (selenophosphate synthetase 1)
- SHCBP1 (SHC binding and spindle associated 1)
- SMC4 (structural maintenance of chromosomes 4)
- SMURF2 (SMAD specific E3 ubiquitin protein ligase 2)
- SNRPB (small nuclear ribonucleoprotein polypeptides B and B1)
- SPC25 (SPC25 component of NDC80 kinetochore complex)
- SPIB (Spi-B transcription factor)
- STMN1 (stathmin 1)
- SUV39H1 (SUV39H1 histone lysine methyltransferase)
- SYNCRIP (synaptotagmin binding cytoplasmic RNA interacting protein)
- TACC3 (transforming acidic coiled-coil containing protein 3)
- TCERG1 (transcription elongation regulator 1)
- TCTN1 (tectonic family member 1)
- TEX30 (testis expressed 30)
- TGFBR2 (transforming growth factor beta receptor 2)
- TK1 (thymidine kinase 1)
- TMPO (thymopoietin)
- TOP2A (DNA topoisomerase II alpha)
- TPX2 (TPX2 microtubule nucleation factor)
- TRIP13 (thyroid hormone receptor interactor 13)
- TTK (TTK protein kinase)
- TWF1 (twinfilin actin binding protein 1)
- TYMS (thymidylate synthetase)
- UBE2C (ubiquitin conjugating enzyme E2 C)
- USP1 (ubiquitin specific peptidase 1)
- VOPP1 (VOPP1 WW domain binding protein)
- WT1 (WT1 transcription factor)
- YKT6 (YKT6 vesicular SNARE protein)
- ZWINT (ZW10 interacting kinetochore protein)

Gene list: BRD-A13021932_BMS509744_A375_24_h_10_um
